# Tetracycline (hydrochloride)_NCI-H596

Organism: Homo sapiens
Source: Harmonizome dataset Tahoe Therapeutics Tahoe 100M Perturbation Atlas
Set type: drug perturbation
Association: gene-drug perturbation associations by differential expression of gene following drug perturbation
Measurement: gene expression by RNA-seq

Tetracycline (hydrochloride) perturbation in NCI-H596 cell line (Tahoe Therapeutics)

Increased expression (100):
- VIM (vimentin)
- PDE4D (phosphodiesterase 4D)
- EXT1 (exostosin glycosyltransferase 1)
- HSP90AB1 (heat shock protein 90 alpha family class B member 1)
- ASPH (aspartate beta-hydroxylase)
- CDH13 (cadherin 13)
- EFNA5 (ephrin A5)
- TPT1 (tumor protein, translationally-controlled 1)
- PDE10A (phosphodiesterase 10A)
- SEMA3A (semaphorin 3A)
- NAP1L1 (nucleosome assembly protein 1 like 1)
- DST (dystonin)
- RPL23 (ribosomal protein L23)
- FLNB (filamin B)
- RPL12 (ribosomal protein L12)
- HSPD1 (heat shock protein family D (Hsp60) member 1)
- HSP90AA1 (heat shock protein 90 alpha family class A member 1)
- CSNK1A1 (casein kinase 1 alpha 1)
- PSD3 (pleckstrin and Sec7 domain containing 3)
- GBE1 (1,4-alpha-glucan branching enzyme 1)
- SERPINE1 (serpin family E member 1)
- WAC (WW domain containing adaptor with coiled-coil)
- FAM13A (family with sequence similarity 13 member A)
- SLC2A3 (solute carrier family 2 member 3)
- NBAS (NBAS subunit of NRZ tethering complex)
- GOLGA4 (golgin A4)
- PKM (pyruvate kinase M1/2)
- PLOD2 (procollagen-lysine,2-oxoglutarate 5-dioxygenase 2)
- RPLP2 (ribosomal protein lateral stalk subunit P2)
- CTNNB1 (catenin beta 1)
- PRELID2 (PRELI domain containing 2)
- LRRFIP1 (LRR binding FLII interacting protein 1)
- COG5 (component of oligomeric golgi complex 5)
- PGK1 (phosphoglycerate kinase 1)
- P4HB (prolyl 4-hydroxylase subunit beta)
- S100A6 (S100 calcium binding protein A6)
- TXNRD1 (thioredoxin reductase 1)
- AKAP9 (A-kinase anchoring protein 9)
- KMT2C (lysine methyltransferase 2C)
- RAB7A (RAB7A, member RAS oncogene family)
- RPS12 (ribosomal protein S12)
- MAML2 (mastermind like transcriptional coactivator 2)
- ROBO2 (roundabout guidance receptor 2)
- NPM1 (nucleophosmin 1)
- RBM39 (RNA binding motif protein 39)
- RPS6KA3 (ribosomal protein S6 kinase A3)
- TRIO (trio Rho guanine nucleotide exchange factor)
- HSP90B1 (heat shock protein 90 beta family member 1)
- NAMPT (nicotinamide phosphoribosyltransferase)
- ZBTB20 (zinc finger and BTB domain containing 20)
- GPRC5A (G protein-coupled receptor class C group 5 member A)
- LDHA (lactate dehydrogenase A)
- SBF2 (SET binding factor 2)
- MAP4 (microtubule associated protein 4)
- FTL (ferritin light chain)
- TAX1BP1 (Tax1 binding protein 1)
- NDRG1 (N-myc downstream regulated 1)
- SRRM2 (serine/arginine repetitive matrix 2)
- RBM25 (RNA binding motif protein 25)
- H3-3B (H3.3 histone B)
- MKLN1 (muskelin 1)
- RPL30 (ribosomal protein L30)
- GLS2 (glutaminase 2)
- EGR1 (early growth response 1)
- COPA (coat protein complex I subunit alpha)
- ROCK1 (Rho associated coiled-coil containing protein kinase 1)
- PTK2 (protein tyrosine kinase 2)
- ACTN4 (actinin alpha 4)
- ERO1A (endoplasmic reticulum oxidoreductase 1 alpha)
- TIMP3 (TIMP metallopeptidase inhibitor 3)
- ARHGEF12 (Rho guanine nucleotide exchange factor 12)
- IMMP2L (inner mitochondrial membrane peptidase subunit 2)
- FMN1 (formin 1)
- ZNF292 (zinc finger protein 292)
- PITPNC1 (phosphatidylinositol transfer protein cytoplasmic 1)
- TMSB10 (thymosin beta 10)
- ENO1 (enolase 1)
- CCNI (cyclin I)
- POTEF (POTE ankyrin domain family member F)
- ASCC3 (activating signal cointegrator 1 complex subunit 3)
- KDM3A (lysine demethylase 3A)
- DCBLD2 (discoidin, CUB and LCCL domain containing 2)
- ERC2 (ELKS/RAB6-interacting/CAST family member 2)
- ROBO1 (roundabout guidance receptor 1)
- TNRC6B (trinucleotide repeat containing adaptor 6B)
- ADAM9 (ADAM metallopeptidase domain 9)
- SLC38A1 (solute carrier family 38 member 1)
- CALM1 (calmodulin 1)
- NUP58 (nucleoporin 58)
- MYOF (myoferlin)
- SRPK2 (SRSF protein kinase 2)
- GPHN (gephyrin)
- RNASE1 (ribonuclease A family member 1, pancreatic)
- EIF2AK2 (eukaryotic translation initiation factor 2 alpha kinase 2)
- POLR2A (RNA polymerase II subunit A)
- RICTOR (RPTOR independent companion of MTOR complex 2)
- PIAS1 (protein inhibitor of activated STAT 1)
- PTMA (prothymosin alpha)
- NFAT5 (nuclear factor of activated T cells 5)
- USP34 (ubiquitin specific peptidase 34)

Decreased expression (96):
- EGFR (epidermal growth factor receptor)
- ARID2 (AT-rich interaction domain 2)
- ATP2B1 (ATPase plasma membrane Ca2+ transporting 1)
- ITGA6 (integrin subunit alpha 6)
- SLTM (SAFB like transcription modulator)
- LPP (LIM domain containing preferred translocation partner in lipoma)
- KANSL1 (KAT8 regulatory NSL complex subunit 1)
- PRKCA (protein kinase C alpha)
- THSD4 (thrombospondin type 1 domain containing 4)
- MCL1 (MCL1 apoptosis regulator, BCL2 family member)
- ATP11A (ATPase phospholipid transporting 11A)
- LRBA (LPS responsive beige-like anchor protein)
- RBPJ (recombination signal binding protein for immunoglobulin kappa J region)
- ANKHD1 (ankyrin repeat and KH domain containing 1)
- MYO1E (myosin IE)
- PDE8A (phosphodiesterase 8A)
- GSK3B (glycogen synthase kinase 3 beta)
- ANKRD12 (ankyrin repeat domain 12)
- MMAB (metabolism of cobalamin associated B)
- FMNL2 (formin like 2)
- LMO7 (LIM domain 7)
- FTH1 (ferritin heavy chain 1)
- MYH9 (myosin heavy chain 9)
- MAP4K4 (mitogen-activated protein kinase kinase kinase kinase 4)
- HLA-B (major histocompatibility complex, class I, B)
- CXCL8 (C-X-C motif chemokine ligand 8)
- TTC3 (tetratricopeptide repeat domain 3)
- KTN1 (kinectin 1)
- UBC (ubiquitin C)
- HNRNPA2B1 (heterogeneous nuclear ribonucleoprotein A2/B1)
- TMEM165 (transmembrane protein 165)
- OSMR (oncostatin M receptor)
- SEC31A (SEC31 homolog A, COPII component)
- ITGB1 (integrin subunit beta 1)
- RPLP1 (ribosomal protein lateral stalk subunit P1)
- PCBP2 (poly(rC) binding protein 2)
- ARHGAP5 (Rho GTPase activating protein 5)
- RPL31 (ribosomal protein L31)
- FN1 (fibronectin 1)
- IGF2BP2 (insulin like growth factor 2 mRNA binding protein 2)
- RPS6 (ribosomal protein S6)
- ACTG1 (actin gamma 1)
- MYO10 (myosin X)
- PTPN12 (protein tyrosine phosphatase non-receptor type 12)
- ANKRD11 (ankyrin repeat domain 11)
- B2M (beta-2-microglobulin)
- ANXA2 (annexin A2)
- JMJD1C (jumonji domain containing 1C)
- VCL (vinculin)
- GAPDH (glyceraldehyde-3-phosphate dehydrogenase)
- NIPBL (NIPBL cohesin loading factor)
- ARRDC3 (arrestin domain containing 3)
- ADAM10 (ADAM metallopeptidase domain 10)
- SLC25A37 (solute carrier family 25 member 37)
- MYO6 (myosin VI)
- CNOT4 (CCR4-NOT transcription complex subunit 4)
- RLF (RLF zinc finger)
- HDAC9 (histone deacetylase 9)
- DSCAM (DS cell adhesion molecule)
- ATXN1 (ataxin 1)
- PPFIBP1 (PPFIB scaffold protein 1)
- AKAP12 (A-kinase anchoring protein 12)
- RUNX1 (RUNX family transcription factor 1)
- SMAD3 (SMAD family member 3)
- EEF2 (eukaryotic translation elongation factor 2)
- MT2A (metallothionein 2A)
- SMYD3 (SET and MYND domain containing 3)
- PARD3 (par-3 family cell polarity regulator)
- AGAP1 (ArfGAP with GTPase domain, ankyrin repeat and PH domain 1)
- ZFAND3 (zinc finger AN1-type containing 3)
- ELOF1 (elongation factor 1)
- GPC6 (glypican 6)
- MACF1 (microtubule actin crosslinking factor 1)
- RTN4 (reticulon 4)
- YWHAZ (tyrosine 3-monooxygenase/tryptophan 5-monooxygenase activation protein zeta)
- HMGA2 (high mobility group AT-hook 2)
- RPS27A (ribosomal protein S27a)
- HSPA5 (heat shock protein family A (Hsp70) member 5)
- TPM4 (tropomyosin 4)
- CD44 (CD44 molecule (IN blood group))
- MED13L (mediator complex subunit 13L)
- ELL2 (elongation factor for RNA polymerase II 2)
- RNF213 (ring finger protein 213)
- TMTC2 (transmembrane O-mannosyltransferase targeting cadherins 2)
- HNRNPC (heterogeneous nuclear ribonucleoprotein C)
- YBX3 (Y-box binding protein 3)
- RPS8 (ribosomal protein S8)
- ARID1B (AT-rich interaction domain 1B)
- SETD5 (SET domain containing 5)
- FNDC3B (fibronectin type III domain containing 3B)
- RPS3 (ribosomal protein S3)
- PRRC2C (proline rich coiled-coil 2C)
- BIRC6 (baculoviral IAP repeat containing 6)
- PABPC1 (poly(A) binding protein cytoplasmic 1)
- DOCK5 (dedicator of cytokinesis 5)
- RPL37A (ribosomal protein L37a)
